Organism: Homo sapiens
Source: Harmonizome dataset NIBR DRUG-seq U2OS MoA Box Gene Expression Profiles
Set type: drug perturbation
Association: gene-drug perturbation associations by differential expression of gene following drug perturbation
Measurement: gene expression by RNA-seq

Increased expression (87):
FAU RPL19 ATP5F1E RPLP2 NNMT UBC PSMB6 TIMP1 TMSB10 NDUFB9 RPL38 NDUFAF8 MRPL52 NME1-NME2 XAGE1A RPL31 NME1 UQCC3 RPL37 BLVRB MLF2 PRDX5 RUVBL2 PSMC3 NDUFA9
RPS27 COX5B GSTP1 RPS29 NDUFA3 COX6B1 RPS25 MZT2B DDTL RPS15 COX6A1 SHISA5 RPL32 UBL5 INSL4 ELOB NDUFC2 RACK1 RPS14 UBB TIMM10 RPL35 TOMM5 RPL8 UQCR11
ROMO1 TUBA1B MT1E EDF1 TIMM8B RPS21 GAPDH RPL36 DMAC1 NDUFA13 RPS18 RNASEH2C CCDC85B HSPA8 RPL13A TMBIM6 RPL37A NDUFB11 NAXE NDUFB7 RPP21 MYL12B SSR4 RPL34 MYL2
RBX1 SNRPC NDUFS8 ATP5MF S100A6 MRPL13 NUDT5 RPS26 MRPL51 NDUFB1 MRPL36 UQCR10

Decreased expression (16):
- ZNF740 (zinc finger protein 740)
- TACC3 (transforming acidic coiled-coil containing protein 3)
- PDLIM1 (PDZ and LIM domain 1)
- NFKBIA (NFKB inhibitor alpha)
- UBAP2 (ubiquitin associated protein 2)
- MAGED1 (MAGE family member D1)
- GADD45B (growth arrest and DNA damage inducible beta)
- PPP2R1A (protein phosphatase 2 scaffold subunit Aalpha)
- ATP6V0C (ATPase H+ transporting V0 subunit c)
- CPA4 (carboxypeptidase A4)
- SPARC (secreted protein acidic and cysteine rich)
- MYH9 (myosin heavy chain 9)
- NONO (non-POU domain containing octamer binding)
- PKM (pyruvate kinase M1/2)
- SERPINH1 (serpin family H member 1)
- PHGDH (phosphoglycerate dehydrogenase)

Gene list: AC-58-RM63_1uM
Dose=1uM, Sibenadet, Dopamine D2 Agonists;Dual acting dopamine D2 / beta-2 adrenoceptor agonist;beta2-Adrenoceptor Agonists targeting ADRB2, DRD2 (Novartis, 183812)
Link: https://pubchem.ncbi.nlm.nih.gov/compound/183812
